Organism: Homo sapiens
Source: ChEA3 benchmark signatures
Content: genes that go down after a single transcription factor is knocked out, knocked down or overexpressed (GEO study)

Genes (95):
- UGP2 (UDP-glucose pyrophosphorylase 2)
- SNRPN (small nuclear ribonucleoprotein polypeptide N)
- PHC1 (polyhomeotic homolog 1)
- EEF2 (eukaryotic translation elongation factor 2)
- MT-ND1 (mitochondrially encoded NADH dehydrogenase 1)
- ACTB (actin beta)
- MT-ND5 (mitochondrially encoded NADH dehydrogenase 5)
- CNOT1 (CCR4-NOT transcription complex subunit 1)
- SRRM2 (serine/arginine repetitive matrix 2)
- EIF2S3 (eukaryotic translation initiation factor 2 subunit gamma)
- FLNA (filamin A)
- FGFR1 (fibroblast growth factor receptor 1)
- LRRK1 (leucine rich repeat kinase 1)
- TERF1 (telomeric repeat binding factor 1)
- HMGA1 (high mobility group AT-hook 1)
- MT-ND2 (mitochondrially encoded NADH dehydrogenase 2)
- ATXN3 (ataxin 3)
- TRIM71 (tripartite motif containing 71)
- LARP1 (La ribonucleoprotein 1, translational regulator)
- SMIM10L2A (small integral membrane protein 10 like 2A)
- GPC4 (glypican 4)
- HSP90AB1 (heat shock protein 90 alpha family class B member 1)
- AASS (aminoadipate-semialdehyde synthase)
- VCAN (versican)
- SET (SET nuclear proto-oncogene)
- RAB3B (RAB3B, member RAS oncogene family)
- NLGN4X (neuroligin 4 X-linked)
- NUCKS1 (nuclear casein kinase and cyclin dependent kinase substrate 1)
- PRRC2A (proline rich coiled-coil 2A)
- GNPTAB (N-acetylglucosamine-1-phosphate transferase subunits alpha and beta)
- DNMT3B (DNA methyltransferase 3 beta)
- VRTN (vertebrae development associated)
- GJA1 (gap junction protein alpha 1)
- PSIP1 (PC4 and SRSF1 interacting protein 1)
- APELA (apelin receptor early endogenous ligand)
- HMGB3 (high mobility group box 3)
- CECR2 (CECR2 histone acetyl-lysine reader)
- AGRN (agrin)
- PIM2 (Pim-2 proto-oncogene, serine/threonine kinase)
- RPL3 (ribosomal protein L3)
- TMSB4X (thymosin beta 4 X-linked)
- RCC2 (regulator of chromosome condensation 2)
- MED14 (mediator complex subunit 14)
- PRRC2B (proline rich coiled-coil 2B)
- PRKDC (protein kinase, DNA-activated, catalytic subunit)
- SINHCAF (SIN3-HDAC complex associated factor)
- ENO2 (enolase 2)
- CRIPTO (cripto, EGF-CFC family member)
- BPTF (bromodomain PHD finger transcription factor)
- EEF1A1 (eukaryotic translation elongation factor 1 alpha 1)
- CBX5 (chromobox 5)
- MT-ATP6 (mitochondrially encoded ATP synthase 6)
- SALL2 (spalt like transcription factor 2)
- PTMA (prothymosin alpha)
- LAMA5 (laminin subunit alpha 5)
- NUCLEOLIN (nucleolin multifunctional protein)
- TRIM28 (tripartite motif containing 28)
- MTRNR2L12 (MT-RNR2 like 12 (pseudogene))
- MT-ND4 (mitochondrially encoded NADH dehydrogenase 4)
- USP9X (ubiquitin specific peptidase 9 X-linked)
- UBA1 (ubiquitin like modifier activating enzyme 1)
- PKD1P6 (polycystin 1, transient receptor potential channel interacting pseudogene 6)
- ILF3 (interleukin enhancer binding factor 3)
- RPL39L (ribosomal protein L39 like)
- PTPRS (protein tyrosine phosphatase receptor type S)
- POU5F1 (POU class 5 homeobox 1)
- ACTG1 (actin gamma 1)
- L1TD1 (LINE1 type transposase domain containing 1)
- CLN8 (CLN8 transmembrane ER and ERGIC protein)
- PTPRZ1 (protein tyrosine phosphatase receptor type Z1)
- HHLA1 (HHLA1 neighbor of OC90)
- SLC16A1 (solute carrier family 16 member 1)
- GTF2I (general transcription factor IIi)
- NASP (nuclear autoantigenic sperm protein)
- LIN28A (lin-28 RNA binding posttranscriptional regulator A)
- CYP2S1 (cytochrome P450 family 2 subfamily S member 1)
- PARP1 (poly(ADP-ribose) polymerase 1)
- SLC7A3 (solute carrier family 7 member 3)
- SCGB3A2 (secretoglobin family 3A member 2)
- VCL (vinculin)
- CLDN6 (claudin 6)
- UBR4 (ubiquitin protein ligase E3 component n-recognin 4)
- DDX17 (DEAD-box helicase 17)
- FUS (FUS DNA/RNA binding protein)
- MFGE8 (milk fat globule EGF and factor V/VIII domain containing)
- KIF1A (kinesin family member 1A)
- ABHD12B (abhydrolase domain containing 12B)
- HNRNPA1 (heterogeneous nuclear ribonucleoprotein A1)
- CALB1 (calbindin 1)
- CACNA2D2 (calcium voltage-gated channel auxiliary subunit alpha2delta 2)
- ADAR (adenosine deaminase RNA specific)
- CEBPZ (CCAAT enhancer binding protein zeta)
- CD24 (CD24 molecule)
- AP1S2 (adaptor related protein complex 1 subunit sigma 2)
- DPPA4 (developmental pluripotency associated 4)

Experiment: GATA2 OE HESC HUMAN GSE57395 RNASEQ DOWN
